Profile Endotoxin Stimulated Primary GSE98810 1
Mus musculus, Enrichr library RNAseq Automatic GEO Signatures Mouse

Study: GSE98810
Set type: genes differentially expressed between conditions of a GEO RNA-seq study

Up-regulated or higher (250):
Ccl22 Nfkbib Ak4 Tgm2 Ikbke Psme2 Ccl4 Gpr84 Pilra Mmp2 Oas1a Ccdc88b Ampd3 Il2rg Vasp Relb Fth1 Mmp14 Ptges Nlrp3 Rab20 St3gal1 Coxfa4l3 Lcn2 Rtp4
Ms4a6c Gpd2 Slc7a2 Itga5 Clec4d Il1a Cfb Tap2 Arrdc4 Tma16 Slamf7 Parp9 Slc12a4 Prdx5 Lrrc8c Fas Gsap Samsn1 Ehd1 Oasl1 Hck Mtdh Dram1 Met Cflar
Tnip3 Cdc42ep2 Hcls1 Rnd1 Clic4 Pstpip2 Icosl Ifi211 Isg15 Osbpl3 Socs3 Lcp1 Slc25a37 Prdm1 Orai2 Spata13 Fnbp1l Cd274 Ifi205 Ifi47 Marcksl1 Jak2 Rnf213 Cxcl16 Mefv
Gadd45b Nfkbiz Lilrb4a Syk Nod2 Plagl2 Irak2 Itgal Ier3 Ifih1 Ell2 Mmp9 F10 Trim21 Tor3a Rsad2 Helz2 Cers6 Gch1 Prkcd Tnip1 Myadm Bcl2a1a Ets2 Cxcl2
Tap1 Ptprj Gbp7 Tnfrsf1b Acsl1 Dcbld2 Slc31a2 H2-Q7 Malt1 Micall2 Lpcat2 Acod1 Hivep3 Slc15a3 Serpine1 Adora2a Cd83 Ralgds Zbp1 Mapkapk2 Tnf Slfn8 Ccl3 Bcl2a1d Gm15280
Tlr2 Nfkbie Irf7 Sdc4 Btg1 Gbp2 Xkr8 Ccl2 Ccl5 Nrp2 Sla Rasgef1b Clcn7 Akna Cybb Ppfibp2 Ccl9 Irak3 Usp18 Lacc1 Nfkb2 Flnb Alas1 Ifit2 Slco3a1
Eeig2 Rab32 Traf1 Acp5 Src Exoc3l4 Mcoln2 Saa3 Birc3 Nlrc5 Slc49a3 Batf Znfx1 Mllt6 Tarm1 Ccdc71l Nfkb1 Slc39a14 Ube2l6 Rhbdf2 Cd44 Ccrl2 Apbb1ip Arl5c RP24-560O24.2
Tlr1 Slc2a6 Rassf4 Slc7a11 Parp14 Fpr1 Sh3bp5 Oas3 Casp4 Ddhd1 Clec4e Pim1 Fabp3 Cmpk2 Cd38 Plek Fam20c Serpinb2 Gbp5 Igsf6 Adamts9 St3gal3 Txnrd1 Stx11 Lmo4
Vcam1 Abcc1 Ccl7 Herc6 Cxcl3 Sod2 Cxcl10 Gdf15 Abracl Timp1 Ptgs2 Gbp3 Olr1 Sqstm1 Cd14 Cdkn1a Gbp6 Hvcn1 Slc44a1 Hcar2 Peli1 Zc3h12a Rab11fip1 Cxcl1 Irf1
Srxn1 Ntng2 Lcp2 Il1rn Oasl2 Zc3h12c Slamf8 Icam1 Tnfaip2 Slc16a10 Tfec Rasgrp1 Septin11 Maff Cpd Slfn2 Tapbp Cd40 H2-Q4 Marco Nfkbia Tnfaip3 Siglece Clec5a Gsr

Down-regulated or lower (250):
S1pr1, Tmem65, 6430548M08Rik, Msrb1, Itgb5, Tmem37, Castor2, Mertk, Nxpe5, Abcc3, Tex2, Stard9, Rasgrp3, Tmt1a, Enpp1, St6gal1, Tbc1d2, Rragd, Bcar3, Apobec1, Inpp5d, Oxct1, Tnfrsf21, Dock8, Paqr7,
Abcd2, Rassf2, Ophn1, Arhgap25, Pld4, Myo1f, Fgd4, Eps8, Arrdc3, Abhd12, Snx5, Nceh1, Nav2, Lhfpl2, Man2a2, Irf8, Arhgap19, Mtss1, Sgsh, Fabp4, Nrp1, Pde2a, Gpr146, Fnip2, Ehd4,
Rin2, Adam8, Tec, Rab31, F13a1, Camk1, Slc36a1, Ypel3, Fabp5, Otulinl, Tbxas1, Soat1, Fam78a, Plekhm1, Abcg3, Gyg1, Plin2, Irag2, Tgfbi, Smim14, Lpar6, Stab1, Zfp704, Wnt4, Slc43a2,
Rnasel, Mgat5, Ldlrap1, Rassf3, Arhgap18, Slc37a2, Arg1, Vps13c, Nhsl3, Cx3cr1, C3ar1, Snx30, Gnpda1, Rasa3, Erp29, Tmem86a, Selplg, Lpxn, Tnfaip8l2, Cebpa, Dgkz, Smarca2, Prkag2, Padi4, Man1c1,
Pgap6, Pparg, Palm, Idh1, Mbnl1, Coro7, Rnf150, Il21r, Vsir, Epb41l1, Tgfbr2, Dhrs3, Rgs2, Cd300lf, Ank, Prune2, Gpr157, Slc6a6, Fcgr1, Adgre5, Baiap2, Fblim1, Xylt1, Lgmn, Atp13a2,
Add3, Ccr5, Arsg, Lrp1, Paox, Tmem154, Slc46a3, Tspan14, Iqgap2, Il6ra, Cd93, Lmo2, Serpinb8, Arhgap45, Kif3a, Abcd1, Cipc, Lbh, Hpse, Nfatc2, Arhgap24, Arl11, Comt, Rab3il1, Rcbtb2,
Xdh, Rnh1, Pdxk, Pitpnc1, Cpt1a, Ppfia4, Tsc22d3, Tbc1d9, Hdac5, Lfng, Esyt1, Wdfy4, Iqsec1, Pla2g15, Adss1, Ttc7, Tnfsf12, Tlr13, Sesn1, Tns1, Jup, Mknk2, AB124611, Pwwp2b, Tifab,
Lpin1, Atp6v0a1, Hip1, Tpra1, Entpd1, Ptpn18, Atp6v0d2, Dnmt3a, Nipal3, Mtus1, Emp1, Coro1c, Itga6, Zfp395, Nlrc3, Gcnt1, Maf, Wwp1, Acox3, Camk1d, Stard8, Selenop, Cxcr4, Slc38a12, Mvb12b,
Frmd4b, Epas1, Fbxo32, Osbpl11, Fcgr3, Sec14l1, Cd300a, Trem2, Ski, Tbc1d14, Slc17a5, Zranb3, Cerk, P2ry6, Gas6, Ap1b1, Mfsd12, Mafb, Ttyh3, Prcp, Mfsd6, Glul, Gsn, Tpcn1, Steap3,
Plxnc1, Klc4, Pnpla7, Eepd1, Snx24, Syne1, Appl2, Aph1c, Slc9a9, Flvcr1, Nav1, Mxi1, Nbeal2, Slc45a4, Hpgds, Mef2c, Mxd4, Ccr1, Rab7b, Daglb, Cd300lb, Cdk20, Fli1, Alox5ap, Rab11fip5
